Organism: Homo sapiens
Source: Enrichr library Drug Perturbations from GEO
Set type: genes differentially expressed after treatment with a drug or compound
Resource: http://www.ncbi.nlm.nih.gov/geo/

Up-regulated or higher (312):
ABTB1, ACER2, ACKR2, ACSS2, ACSS3, ACTBL2, ADAM21, ADAMTS5, ADM, AHNAK2, ALDH7A1, AMIGO2, ANKRA2, ANKRD1, ANKRD20A19P, ANO1, ANXA4, AOX1, APH1B, APOBEC3B, AREG, ARRDC3, ARRDC4, ARSA, ASNS,
ATF3, ATP6V0A4, BNIP3L, BTG1, BTG2, CACNG6, CCL20, CCND2, CCNG2, CD109, CD58, CDCP1, CFH, CFI, CFLAR, CHRNA6, CHSY3, CLDN1, CLDN16, CLTRN, COL6A3, CRYGB, CSF2, CSF2RA, CST1,
CTH, CXCL1, CYBRD1, CYSLTR2, DAPP1, DDIT3, DDIT4, DDX60, DEPP1, DGKA, DHRS1, DSC3, DUSP5, DUSP6, ELF3, ENPP4, ENPP5, EPAS1, EPB41L4A, EPSTI1, FAM209B, FAM230B, FBXO32, FILIP1L, FKBP9P1,
FLJ43315, FPR1, FRK, FRMPD2, FSD2, GABARAPL1, GAST, GDF15, GFRA2, GLRX, GPC4, GPR141, GPR160, GRAMD1C, GRAMD2B, GSDMC, GSTA3, HEG1, HIVEP2, HLA-DQB1, HMGCL, HSD11B1, HSD17B14, HSP90B3P, IDO1,
IFI44, IFI44L, IFI6, IFIT1, IFIT2, IFITM1, IFITM2, IGBP1P1, IL18, IL1A, IL1B, IL1R2, IL1RAP, IL36G, IL6, IL7R, INA, INHBA, ITGB4, ITGB6, KCNMA1, KCTD11, KLHL24, KLKP1, KRT23,
KRT34, KRT6B, KRTAP2-3, KRTAP5-2, KYNU, LAMP3, LAPTM5, LCE2C, LCE2D, LCN2, LDAF1, LEMD1, LGALS9C, LINC00312, LINC00654, LINC01152, LINC02915, LIPH, LMBRD1, LOC100129648, LOC339803, LOC392364, LOC441956, LOC645752, LOX,
LOXL2, LPXN, LXN, LY75, LYPD3, MAGEB16, MALL, MARCHF3, MATN2, MDM2, MELTF, MGLL, MIA, MIR154, MIR487A, MR1, MRGPRD, MSMO1, MTHFR, MUC1, MX1, MX2, MYH16, MYO5B, MYPN,
NCAM1, NCF2, NDRG1, NEDD9, NFKBIZ, NME5, NNMT, NOG, OAS1, OAS2, OGFRL1, OPN1MW, OR13C2, OR6C76, P2RX4, P4HA1, PADI1, PAGE2B, PARP9, PCDHB18P, PDCD4, PDZK1IP1, PGPEP1, PLA2G7, PLAAT3,
PLAT, PLAU, PLOD2, PM20D1, PMEL, PNMA2, PNOC, PNRC1, POLB, PPM1N, PPP1R15A, PRDM1, PRDX5, PSAT1, PSG1, PTCHD4, PTPRR, RAET1L, RASA4, RASGRP3, RBMS2, RBMY2EP, REEP3, RHOJ, RIGI,
RNF19A, RPL23AP53, RRM2B, RSAD2, S100A14, SAT1, SCEL, SCN1B, SCN5A, SCNN1A, SELENOP, SERINC1, SERPINA3, SERPINB1, SERPINB7, SERPINB9P1, SERPINE2, SERPING1, SLAMF7, SLC16A4, SLC17A5, SLC2A14, SLC2A3, SLC44A4, SLC6A9,
SLCO2A1, SLFN5, SLITRK6, SLPI, SNORD116-1, SPATA18, SPOCK2, ST6GALNAC2, STARD4, STC1, STC2, STEAP4, SUPT20HL2, SYT1, TCP11L2, TGFA, TIMP3, TK2, TLR4, TM4SF19, TM6SF1, TM7SF2, TMC4, TMEM154, TMEM45A,
TMEM87B, TMPRSS11E, TMPRSS3, TNFRSF11B, TNFSF15, TOB1, TP53INP1, TPBG, TRAPPC6A, TSC22D1, TSPAN1, TTC9, TUBA1A, TUBAL3, TXNIP, UBALD2, UCA1, ULBP1, UQCRBP1, USP18, VEGFA, VIM, VLDLR, VN1R10P, VTCN1,
WARS1, WFDC2, WIPI1, XAF1, XCL1, YPEL2, YPEL5, ZFYVE1, ZNF300P1, ZNF671, ZNF737, ZSCAN5B

Down-regulated or lower (288):
ABCG2, ADAMTS3, AKR1C3, ARHGAP19, BARX2, BEND3, BEND6, BLID, BLM, C4orf50, CA2, CAD, CALML4, CCDC102B, CCDC86, CCNF, CDC45, CDCA7, CDKN2A-AS1, CEP85, CMSS1, CPNE4, CYP4Z1, DCLRE1B, DDX12P,
DIO2, DOT1L, DPY19L2P2, DSEL, DTL, DUT, E2F4, E2F8, EID3, ELOVL2-AS1, ESPL1, EVI2A, FABP5P3, FAM111B, FANCM, FDXACB1, FIGN, FJX1, FLJ32742, FLJ41733, GAS5, GCNA, GEMIN4, GEMIN5, GLI3,
GOT1L1, H1-2, H1-3, H1-4, H1-5, H2AC12, H2AC13, H2AC14, H2AC15, H2AC16, H2AC17, H2AC21, H2AC4, H2AC6, H2AC7, H2AC8, H2BC10, H2BC11, H2BC12L, H2BC13, H2BC14, H2BC15, H2BC20P, H2BC3, H2BC4,
H2BC7, H2BC8, H2BC9, H3C10, H3C11, H3C12, H3C13, H3C2, H3C7, H3C8, H4C12, H4C13, H4C14, H4C15, H4C2, H4C3, H4C4, H4C6, HELLS, HP, ID3, IPO4, JPH1, KCNJ14, KIF15,
KLRA1P, KLRC4-KLRK1, LIG3, LINC00260, LINC00665, LINC01165, LMNB1, LOC100034248, LOC100130876, LOC100131826, LOC100132099, LOC100288884, LOC100508226, LOC399898, LOC642846, LOC81691, LPA, LPAL2, LSM7, MAP2K6, MBNL3, MCM10, MCM2, MCM3, MCM4,
MCM5, MCM6, MDC1, MDN1, MIR100, MIR145, MIR15A, MIR192, MIR19B1, MIR600HG, MIRLET7F1, MIRLET7G, MPV17L, MRTO4, MTERF3, NFKBIE, NOC3L, NOL6, NOP16, NOP56, NRF1, OR10K2, OR2D3, OR51B5, OR5P2,
OR6C74, OR8K1, ORC1, OVOS2P, PAGE2, PAGR1, PASK, PAXIP1, PCID2, PCOLCE2, PIGW, PLG, PLK4, POLA1, POLE2, POLR1B, POLR1HASP, POLR3G, PPRC1, PRO2012, PSRC1, PUS1, PWP2, RAD54L, RASAL3,
RBM14, RHO, RNA18S5, RNU4-1, RNY4, ROCK1P1, RPL23AP32, RRP8, RRS1, SCARNA12, SCARNA13, SLC25A19, SLC7A2, SLC7A3, SND1-IT1, SNHG1, SNORA1, SNORA10, SNORA13, SNORA20, SNORA21, SNORA27, SNORA28, SNORA33, SNORA3A,
SNORA3B, SNORA40, SNORA54, SNORA56, SNORA62, SNORA64, SNORA69, SNORA71A, SNORA71B, SNORA74A, SNORA75, SNORA9, SNORD101, SNORD102, SNORD104, SNORD116-2, SNORD12C, SNORD13P2, SNORD14C, SNORD14E, SNORD15A, SNORD1A, SNORD21, SNORD22, SNORD24,
SNORD25, SNORD26, SNORD27, SNORD29, SNORD30, SNORD32A, SNORD34, SNORD35A, SNORD36A, SNORD36B, SNORD38B, SNORD42B, SNORD43, SNORD49A, SNORD4A, SNORD4B, SNORD50A, SNORD50B, SNORD51, SNORD52, SNORD53, SNORD6, SNORD60, SNORD62A, SNORD63,
SNORD64, SNORD73A, SNORD74, SNORD75, SNORD77, SNORD83A, SNORD96A, SNORD96B, SPNS2, SPRR2B, SRRT, SRSF12, STAG1, STON2, TAS2R4, TECTA, TFAP4, TFCP2L1, TNFSF13B, TOE1, TOX, UBE2S, UBTF, UGT2B7, UIMC1,
UNG, URB2, USP17L6P, UTP20, WDR4, WDR76, WEE1, ZFHX4, ZNF367, ZNF594, ZNF705A, ZNF749, ZSCAN31

Set: cisplatin DB00515 human GSE47856 sample 3155
Study: GSE47856
